# Azithromycin (hydrate)_Hs 766T

Organism: Homo sapiens
Source: Harmonizome dataset Tahoe Therapeutics Tahoe 100M Perturbation Atlas
Set type: drug perturbation
Association: gene-drug perturbation associations by differential expression of gene following drug perturbation
Measurement: gene expression by RNA-seq

Azithromycin (hydrate) perturbation in Hs 766T cell line (Tahoe Therapeutics)

Increased expression (100):
- PDE4D (phosphodiesterase 4D)
- LMO7 (LIM domain 7)
- MTSS1 (MTSS I-BAR domain containing 1)
- MSN (moesin)
- PALM2AKAP2 (PALM2 and AKAP2 fusion)
- HSP90AA1 (heat shock protein 90 alpha family class A member 1)
- HSP90AB1 (heat shock protein 90 alpha family class B member 1)
- MBNL1 (muscleblind like splicing regulator 1)
- BCAR3 (BCAR3 adaptor protein, NSP family member)
- MEF2A (myocyte enhancer factor 2A)
- UBC (ubiquitin C)
- CD44 (CD44 molecule (IN blood group))
- GBE1 (1,4-alpha-glucan branching enzyme 1)
- TXNIP (thioredoxin interacting protein)
- KLF5 (KLF transcription factor 5)
- LRRFIP1 (LRR binding FLII interacting protein 1)
- PLS3 (plastin 3)
- KCNK1 (potassium two pore domain channel subfamily K member 1)
- IFI44L (interferon induced protein 44 like)
- HMGA2 (high mobility group AT-hook 2)
- IFIT2 (interferon induced protein with tetratricopeptide repeats 2)
- FNDC3B (fibronectin type III domain containing 3B)
- PDLIM5 (PDZ and LIM domain 5)
- DOK5 (docking protein 5)
- ZSWIM6 (zinc finger SWIM-type containing 6)
- ST3GAL6 (ST3 beta-galactoside alpha-2,3-sialyltransferase 6)
- HIVEP2 (HIVEP zinc finger 2)
- VMP1 (vacuole membrane protein 1)
- MACF1 (microtubule actin crosslinking factor 1)
- RIGI (RNA sensor RIG-I)
- AKAP13 (A-kinase anchoring protein 13)
- DIAPH1 (diaphanous related formin 1)
- TPM3 (tropomyosin 3)
- PICALM (phosphatidylinositol binding clathrin assembly protein)
- TBC1D8 (TBC1 domain family member 8)
- CDKN2A (cyclin dependent kinase inhibitor 2A)
- DST (dystonin)
- EIF2AK2 (eukaryotic translation initiation factor 2 alpha kinase 2)
- ARHGAP21 (Rho GTPase activating protein 21)
- SMAD3 (SMAD family member 3)
- AOPEP (aminopeptidase O (putative))
- IFIT3 (interferon induced protein with tetratricopeptide repeats 3)
- LAMC2 (laminin subunit gamma 2)
- RPL21 (ribosomal protein L21)
- PCDH1 (protocadherin 1)
- RERE (arginine-glutamic acid dipeptide repeats)
- ECE1 (endothelin converting enzyme 1)
- NFAT5 (nuclear factor of activated T cells 5)
- EFNA5 (ephrin A5)
- SEPTIN9 (septin 9)
- SIK3 (SIK family kinase 3)
- BARX2 (BARX homeobox 2)
- SYNE2 (spectrin repeat containing nuclear envelope protein 2)
- KMT2E (lysine methyltransferase 2E (inactive))
- NFATC2 (nuclear factor of activated T cells 2)
- RPS12 (ribosomal protein S12)
- STC1 (stanniocalcin 1)
- SH3PXD2A (SH3 and PX domains 2A)
- RNF217 (ring finger protein 217)
- CSNK1A1 (casein kinase 1 alpha 1)
- ETS2 (ETS proto-oncogene 2, transcription factor)
- MYOF (myoferlin)
- SET (SET nuclear proto-oncogene)
- RPS2 (ribosomal protein S2)
- AGAP1 (ArfGAP with GTPase domain, ankyrin repeat and PH domain 1)
- FRMD6 (FERM domain containing 6)
- RASAL2 (RAS protein activator like 2)
- EXT1 (exostosin glycosyltransferase 1)
- HNRNPU (heterogeneous nuclear ribonucleoprotein U)
- ENO1 (enolase 1)
- HSPH1 (heat shock protein family H (Hsp110) member 1)
- POTEF (POTE ankyrin domain family member F)
- DNAJC5 (DnaJ heat shock protein family (Hsp40) member C5)
- APLP2 (amyloid beta precursor like protein 2)
- ANKRD12 (ankyrin repeat domain 12)
- LUZP1 (leucine zipper protein 1)
- SMC4 (structural maintenance of chromosomes 4)
- ASPH (aspartate beta-hydroxylase)
- SPINK5 (serine peptidase inhibitor Kazal type 5)
- SFPQ (splicing factor proline and glutamine rich)
- SVIL (supervillin)
- VCL (vinculin)
- DSCAM (DS cell adhesion molecule)
- ATP1B1 (ATPase Na+/K+ transporting subunit beta 1)
- ANP32B (acidic nuclear phosphoprotein 32 family member B)
- MYH9 (myosin heavy chain 9)
- SEMA3C (semaphorin 3C)
- KTN1 (kinectin 1)
- TSC22D1 (TSC22 domain family member 1)
- ATP2B4 (ATPase plasma membrane Ca2+ transporting 4)
- PUM1 (pumilio RNA binding family member 1)
- SRRM2 (serine/arginine repetitive matrix 2)
- SLK (STE20 like kinase)
- MT1E (metallothionein 1E)
- NCOR2 (nuclear receptor corepressor 2)
- SERPINE2 (serpin family E member 2)
- KCNMA1 (potassium calcium-activated channel subfamily M alpha 1)
- IRAK2 (interleukin 1 receptor associated kinase 2)
- EIF3A (eukaryotic translation initiation factor 3 subunit A)
- STAT1 (signal transducer and activator of transcription 1)

Decreased expression (100):
FLNB HSPA5 TMSB10 NDRG1 TIMP3 NAMPT GAPDH TMSB4X IGF2 PTMA SULF1 PHLDB2 EMP1 HSP90B1 ADAMTS16 SCD TRIO GNAS LOC112694756 IL1RAPL1 S100A10 DLG1 LMNA KRT17 GARS1
MORF4L2 RPLP1 CD55 DPYD RBM39 CANX HM13 LMAN1 RPL35A HLA-B AHNAK MINDY2 EFHD2 RPS21 ANXA2 FSCN1 IARS1 CAVIN1 ARL6IP1 ITCH HDLBP KDM3A PGK1 PODXL S100A2
ITGBL1 SQLE KRT6A ARFGEF2 ARF1 ID1 SEC31A CUL4B MT2A WASF2 SH3BGRL3 H1-0 EIF2S2 S100A4 SLC6A6 SLC25A37 ADAMTS6 EIF1 GOLGA2 VDAC1 YWHAZ CNRIP1 TMEM263 ITSN1 EZR
ANKRD33B CALR LGALS1 ANLN NPEPPS BLCAP RPL32 RPL34 SLC25A5 FSTL1 ZCCHC7 PLAC8 CD99 PARP4 ABI3BP SERPINE1 RPL11 RPS6KC1 SAR1A TTC3 WSB1 CLINT1 OGA NCOA3 MYL12A
